Organism: Homo sapiens
Source: Enrichr library L1000 Kinase and GPCR Perturbations
Set type: genes differentially expressed after knockdown, knockout, mutation or overexpression of the named gene
Resource: https://clue.io/

Up-regulated or higher (300):
ABCA2, ACR, ACTL8, ADAMTS8, ADPRH, ADRA1A, AKAP5, AKAP6, AMBRA1, ANKMY1, ARFGEF2, ARHGEF38, ARID4B, ASB1, ASCL3, ASIC3, ASMTL-AS1, ATP2A2, ATXN3L, AVPR1A, B3GALT1, B3GALT5, BAZ2B, BFSP1, BICDL1,
BMP10, BMP3, BRSK2, BTC, BTG4, BTN2A3P, BTRC, C1orf105, C5AR2, CA5B, CACNA1E, CAMK2A, CARD14, CATSPERG, CAV3, CCDC87, CCIN, CCKAR, CCT8L2, CDH9, CDKL2, CDX4, CEACAM4, CELP, CEP104,
CEP250, CFAP46, CHRM4, CHRNA1, CHRNA10, CHRNA4, CHRNE, CIAO3, CLOCK, CLSPN, CNNM2, CNR1, CNR2, COL19A1, CRYBA4, CSPP1, CYP2U1, DAG1, DCP1A, DDX49, DENND6B, DGCR5, DHDDS, DLGAP2, DMWD,
DNAH2, DOP1A, DRD1, DRD3, DTX3, DUSP21, DYRK1B, EDA, EFCAB6, EFR3B, EIF4EBP2, EMX1, EPM2A, ESRRB, EXTL1, FAM76A, FARP2, FBXO41, FCGR1A, FGF3, FGF4, FOXD2, FOXD3, FOXL1, FRMD1,
FZD8, GBX1, GFRA4, GJA3, GNAO1, GOLGA8G, GPATCH4, GPR75, GRID2, GRIK3, GRIN2B, GRIP1, GUCA1A, H3-4, HCG9, HCN4, HES2, HEYL, HOXD12, HPS6, HTR4, HYDIN, IBA57, IDUA, IFNA2,
IFNA21, IGF2-AS, IGSF9B, IL1RAPL1, IL25, INSL6, IQCH, ITIH4, KALRN, KCNA1, KCNC1, KCNC4, KCNJ9, KDM4A, KIAA1549L, KIR2DS4, KLF12, KLF17P1, KLHL35, KPNA6, KRTAP1-1, KRTAP1-3, LARGE1, LINC00588, LINC03124,
LOC100093698, LOC100287483, LPAL2, LRIT1, LY6G6E, LYPLA2, LYPLA2P1, LZTS1, MAGEC3, MAGI1, MAP1A, MAPK4, MBD2, MED25, MED9, MEF2D, MGAT3, MGAT5, MGC2889, MIP, MIR600HG, MIR622, MROH7, MS4A5, MSI1,
MTMR9, MTNR1A, MUSK, MYCNOS, NCDN, NCOA3, NDOR1, NIPAL2, NOP14-AS1, NPY4R, NR5A1, NXPH3, NYX, OMP, OPN1SW, OR10H2, OR2S2, OR3A1, OR7A10, OR7E156P, OTOF, OVOL1, PARD6B, PCDH11X, PCDHGA1,
PCDHGA11, PDE12, PDPK1, PDZD7, PGP, PIGQ, PIN1P1, PKNOX2, PLA2G2E, PLOD3, PLXNB3, PPIEL, PPP1R37, PPP4R2, PRAMEF10, PRDM16, PRKCG, PRMT8, PRX, PSORS1C1, PTGDR, PURG, R3HCC1L, RAB3D, RAB40A,
RAD54L2, RAG2, RAPSN, RBP3, RFX3, RGS11, RIMS2, RLBP1, RMND5A, RPL37, RPLP2, RPS15, RPS6KA6, RXRG, S100A13, SAGE1, SARDH, SCN2B, SGCD, SH3TC2, SHBG, SHCBP1L, SHISAL1, SIGLEC8, SLC19A4P,
SLC22A13, SLC24A2, SLC25A14, SLC2A4, SLC6A2, SLC7A4, SLC8A1, SNTB2, SOCS1, SP4, SPAG11B, SPATA6L, SPMAP2, SPTBN5, SSTR4, ST7L, STMN3, SYN3, SYNGR4, TACR1, TAF5L, TAOK2, TCP10L, TEX13B, TMEM183A,
TMEM8B, TRIM62, TRPC4, TSGA10, TSSK2, TUSC2, UBTF, ULK4, VAV2, VENTXP1, VWA7, WNT1, WNT6, ZCWPW1, ZER1, ZNF221, ZNF3, ZNF324, ZNF35, ZNF384, ZNF391, ZNF75D, ZNHIT2, ZNRF4, ZZEF1

Down-regulated or lower (300):
DHX29, RPS2P45, FLJ11710, TRGV5, MYO10, CCHCR1, CHERP, MMP27, DTYMK, LINS1, IGH, FAABTP, CAMK4, ANKZF1, DENND4C, PLD1, EEF1A1, TOP3A, VEZT, CASC3, SIRT5, RPL27, LOC100130331, GTF2E2, IFNA6,
NPAT, ACOT11, MYH15, STAT5B, ZNF821, HYAL4, PSG1, DIAPH1, SUMO4, SPATS2, ZFP64, POLR1E, TRMT9B, ICAM2, KCNC3, MAGEA8, ZNF280B, NKX6-1, ATAD5, RXRB, IGLV6-57, KCNH1, PIWIL2, ASAH1, NPY6RP,
JMJD6, KIAA0087, F2RL3, KCNC2, HCRT, RPL41, NFIL3, TUBB1, RPL12, DENND4B, GNAT3, BUB1, NUDT7, SUPT20H, MAP3K13, UCHL5, SPACA1, HCG4, BRCA2, KCNAB3, CYP2R1, SON, ESR2, ATP6V0A2, PIGO,
SMR3B, NCKIPSD, CACNA2D1, EXOG, NDUFA6, ALOX12P2, GAN, RBMS2, RPA1, OPRM1, KLHL36, STUB1, DNPEP, ELP6, GOLGA2P5, RPL21, YJU2B, IPO9, ANAPC1, HOXA2, GEMIN2, FAM86C1P, SCAND2P, SPG21, ROS1,
OSM, SLC9A5, CABP5, HNRNPUL2, KCNA4, PDE11A, DNMT1, HACL2, CSNK1G1, SMAD9, H4C13, ATXN3, NCAM2, CTAGE1, RPLP0, NT5M, EXOSC2, KRT32, TBL2, GTPBP4, SNU13, PAK2, BCO1, N4BP2L2-IT2, HNF4A,
MATN1, MAP2K5, NFKBIB, CRYGC, GP6, H4C6, LOC644450, CINP, CST8, LOC100507619, POU6F1, TCF20, TLL1, SSX7, FLT3LG, SUGP2, GAPDH, XRCC6, GNPDA1, SMIM8, LINC01565, BIN2, GJB3, GATAD1, KIF25,
IARS2, GOLGA6A, RPL9, SOAT2, CCDC9, HDAC6, LINC00260, DONSON, SPART, GP5, LHX5, OR52A1, B4GALT7, NME8, GART, CENPI, RREB1, ACSM1, MLL4, KSR1, CAMKK2, LOC390940, SUZ12P1, POM121, NR6A1,
FAM66D, NUP205, PCDHGA8, ARHGEF12, HADHA, EPCIP, LOC80054, LRRC37BP1, LTN1, DKFZP547G183, ONECUT1, HTR5A, HS3ST3B1, SMO, RSU1, KAT8, BRAF, FPR1, KIF24, RPS10, MAL, SLC11A2, BLTP3B, GNL3LP1, PRPSAP2,
DDX39A, TCP10L3, TBX6, GADD45GIP1, TAAR2, SLC2A8, FBXO22, SERGEF, CYTH3, CSF2, ACTL6A, KNTC1, RPS3A, AGFG2, RAD51B, KRIT1, SPTLC2, NAGA, NUP93, DIAPH2-AS1, PPEF2, DTNB, CD40LG, SHPK, CXCR3,
HFE, TOP2A, CHRND, AKIRIN2-AS1, ZP2, SEC22A, PATJ, NF2, JPH2, APAF1, GRM6, EPB41L5, F2RL2, ACOT9, OPRK1, SCAPER, SCUBE3, CAPN15, PHAF1, GRTP1, MUC8, TIMELESS, ROM1, ADAMTSL4, MRPS14,
CEP152, POMT2, MCM3AP, ABCG4, CCDC82, UBR4, IRS4, OAZ1, COA4, DSN1, PPP2R2D, MRE11, HOXB9, FAAP24, SCFD1, PPARA, SNAPC3, PCDHA9, LOC100287590, L2HGDH, GPATCH1, KRT84, SIRT4, CCDC144A, SLC25A17,
NABP2, LILRA1, H2BC11, KLHL22, ZNF493, LINC00328, ADAM2, USP49, SUZ12, BORCS8, MTNR1B, PLA2G3, CD226, CCT8, RHO, SNX29P2, VPS28, SLC24A1, ITGA2B, SCIN, RPS4X, CASR, RPS27, LRRC42, PCNA

Set: PTGER4 knockdown 96h A375
